CPC009 A549 6H-daunorubicin hydrochloride-10.0
Homo sapiens, Enrichr library LINCS L1000 Chem Pert

Set type: genes differentially expressed after treatment with a drug or compound
Resource: https://clue.io/

Up-regulated or higher (73):
HSPG2, KCNK15, NR4A3, OLFM1, CDC14A, DYNC1LI2, ASS1, OR10J1, FEN1, PSG3, ASCL1, NR0B1, AGER, HNRNPL, IQCC, ITGA7, TGFB2, BCKDHB, NOS2, IFI44L, PPP2R5A, NFIB, AHCYL2, NPAS1, ST8SIA3,
TG, PCLAF, NUDT7, ZNF821, WFDC8, KAT8, PROM1, NRP1, GCLC, PRAMEF11, PPP1R7, KRIT1, IGF2R, RGS9, PDE4DIP, PRPF18, KRT13, C2CD2L, NR0B2, IGFALS, F3, TGFBR2, LILRB3, DOCK6, PHC1,
PPIA, DPYD, IQGAP1, JUN, ZKSCAN4, NRSN2, COL4A3, PTPN22, IER3IP1, RIPOR1, APOOL, H2AX, KDM4A, HNRNPA3, OLFML2B, MSX1, ITIH4, ZBTB24, TM9SF1, PPFIBP2, WSB1, ADCY9, IL22RA1

Down-regulated or lower (216):
AADAC AASS ABCA1 ABCC3 ABCD2 ABCF1 ABLIM1 ACAA1 ACO2 ACTB ACVRL1 ADAM11 ADCY10 ADH5 ADH7 ADORA1 AGPAT4 AGRP AIDA AIP AK2 AKAP13 ALX3 AMACR AMDHD2
AMIGO2 ANGPTL2 ANKRD10 ANXA5 AOAH AP3S2 APOB AQP1 AQP4 ARAP2 ARHGAP25 ARHGAP28 ARHGAP44 ARID3B ARID5B ARL4D ARPC2 ARRB2 ARSD ASGR1 ASMT ATF4 ATP6V0E2 ATP6V1C1 ATXN7L1
AUH AURKA B3GALT1 B4GALT1 BBS9 BCAT2 BCKDHB BCORL1 BHLHE40 BHMT BMP15 BMP6 BNC2 BTG3 C3 CACNA1I CALU CARMIL1 CASKIN2 CASP3 CCHCR1 CCN2 CCND3 CCNT2 CCR9
CD86 CD8A CDC25B CDC42BPA CENPI CEP135 CGGBP1 CHD3 CHI3L1 CHIC2 CHTOP CIAO3 CLEC16A CLN3 CLN8 CLPTM1 COBL COL10A1 COL19A1 COL6A1 COL9A1 COL9A2 COPE COPS7A CPS1
CRB1 CRBN CREBL2 CSF3R CSN3 CSRP1 CSTF1 CTF1 CTRL CYB561 CYFIP2 CYP27B1 CYP3A43 CYRIA DAAM1 DAP DDX39A DENND1C DEPDC5 DHX34 DLEC1 DMAC2L DNAJA3 DNALI1 DNM1
DOK5 DPP6 DPYSL3 DR1 DSP EDNRB EED EGFR EHD1 EIF2B3 ELAC1 ELK4 EML3 ERAP1 ESR1 EXO5 FAM135A FCGBP FDFT1 FFAR3 FGFR1 FKBP4 FMO2 FPR3 FTCD
FUBP1 FUCA1 GALNT7 GCAT GGTLC2 GHITM GJB1 GLUD2 GLUL GMPPA GPR65 GTF2E2 GYS1 HAND2 HDAC6 HDGFL3 HEG1 HEMK1 HMG20B HROB HSD17B11 HSF1 ICAM1 JADE2 JMJD6
JPT2 KAT6A KHDC4 KIF14 KLF9 KLHL21 LIPA LPGAT1 MAP2K5 MAPKAPK2 METRN MMP2 MNAT1 MYRF NNT OSGIN1 PAXBP1 PIK3R4 PLSCR3 PPAT PRKAR1A PRKAR1B PSIP1 PSMD2 PTK2B
PYCR1 RAC2 RECK RHOV SGCB SH3BP5 SKIC2 SLC19A4P SLC25A14 SMNDC1 STAT3 TMCO1 TMEM97 USP14 WASHC5 ZNF586
